Organism: Homo sapiens
Source: Enrichr library LINCS L1000 Chem Pert
Set type: genes differentially expressed after treatment with a drug or compound
Resource: https://clue.io/

Up-regulated or higher (52):
AASS, ABCA4, ACVR1, ADAP1, ADH5, APC2, ATG9A, BBIP1, BIRC2, BRD3OS, CACNA1G, CASC3, CCNB2, CD320, CDC42EP1, CEP76, CPD, CREB3L1, CRELD2, CUL9, CYP1A2, DCK, ERAL1, ETF1, FLJ42627,
GHR, GRN, GTF2H3, GUF1, HLA-DRA, HR44, HS3ST3A1, IFT122, KIR2DS5, KIR3DL1, MAPRE3, NKAPD1, NRXN2, PAX4, PDGFRA, PHKA1, PLCE1, PSMB4, PTN, RFX5, RHOV, SPATA6, SYNRG, TANK, TCP11L1,
UGT8, USP15

Down-regulated or lower (36):
- ACOX1 (acyl-CoA oxidase 1)
- AGXT (alanine--glyoxylate aminotransferase)
- AMDHD2 (amidohydrolase domain containing 2)
- AMOT (angiomotin)
- ANXA2P1 (annexin A2 pseudogene 1)
- AOAH (acyloxyacyl hydrolase)
- ARHGAP25 (Rho GTPase activating protein 25)
- ASB1 (ankyrin repeat and SOCS box containing 1)
- ASMT (acetylserotonin O-methyltransferase)
- BBIP1 (BBSome interacting protein 1)
- C10orf95 (chromosome 10 open reading frame 95)
- CAPRIN1 (cell cycle associated protein 1)
- CD7 (CD7 molecule)
- CHD7 (chromodomain helicase DNA binding protein 7)
- CHRNG (cholinergic receptor nicotinic gamma subunit)
- CNIH1 (cornichon family member 1)
- DAXX (death domain associated protein)
- DICER1 (dicer 1, ribonuclease III)
- EGFR (epidermal growth factor receptor)
- FFAR2 (free fatty acid receptor 2)
- FGA (fibrinogen alpha chain)
- FN1 (fibronectin 1)
- GTF2E2 (general transcription factor IIE subunit 2)
- HGF (hepatocyte growth factor)
- IGFBP1 (insulin like growth factor binding protein 1)
- MTCL1 (microtubule crosslinking factor 1)
- MYL9 (myosin light chain 9)
- NENF (neudesin neurotrophic factor)
- NOLC1 (nucleolar and coiled-body phosphoprotein 1)
- RECK (reversion inducing cysteine rich protein with kazal motifs)
- SKIC2 (SKI2 subunit of superkiller complex)
- SPAG7 (sperm associated antigen 7)
- STAT5B (signal transducer and activator of transcription 5B)
- TALDO1 (transaldolase 1)
- TANC2 (tetratricopeptide repeat, ankyrin repeat and coiled-coil containing 2)
- TP53BP1 (tumor protein p53 binding protein 1)

Set: CPC006 HA1E 6H-pac 1-10.0
